Organism: Homo sapiens
Source: BioGRID ORCS
Library: DDR targeted library (Elledge, 2019) (CRISPRn, knockout, Cas9)
Format: Pool, positive and negative selection
Genes scored: 357
Analysis: MAGeCK-MLE/EdgeR
Hit criterion: Score.4 (FDR) < 0.01
Study: Mengwasser KE (2019), PMID 30686591

Hits (125):
- FEN1 (flap structure-specific endonuclease 1): Beta Score -1.18
- DCLRE1B (DNA cross-link repair 1B): Beta Score -1.11
- RHNO1 (RAD9-HUS1-RAD1 interacting nuclear orphan 1): Beta Score -0.948
- POLQ (DNA polymerase theta): Beta Score -0.914
- PARP1 (poly(ADP-ribose) polymerase 1): Beta Score -0.845
- RPA2 (replication protein A2): Beta Score -0.833
- APEX2 (apurinic/apyrimidinic endodeoxyribonuclease 2): Beta Score -0.758
- ATM (ATM serine/threonine kinase): Beta Score -0.716
- WEE1 (WEE1 G2 checkpoint kinase): Beta Score -0.685
- SLX1B (structure-specific endonuclease subunit SLX1B): Beta Score -0.675
- TOPBP1 (DNA topoisomerase II binding protein 1): Beta Score -0.647
- XRCC1 (X-ray repair cross complementing 1): Beta Score -0.62
- UBE2A (ubiquitin conjugating enzyme E2 A): Beta Score -0.604
- MEN1 (menin 1): Beta Score -0.599
- CEP131 (centrosomal protein 131): Beta Score -0.56
- CBLL1 (Cbl proto-oncogene like 1): Beta Score -0.553
- TRIM28 (tripartite motif containing 28): Beta Score -0.532
- XRCC6 (X-ray repair cross complementing 6): Beta Score -0.485
- MKI67 (marker of proliferation Ki-67): Beta Score -0.445
- ERCC2 (ERCC excision repair 2, TFIIH core complex helicase subunit): Beta Score -0.435
- NBN (nibrin): Beta Score -0.405
- XRCC5 (X-ray repair cross complementing 5): Beta Score -0.393
- RAD50 (RAD50 double strand break repair protein): Beta Score -0.382
- RUVBL2 (RuvB like AAA ATPase 2): Beta Score -0.364
- PLK1 (polo like kinase 1): Beta Score -0.362
- TTI1 (TELO2 interacting protein 1): Beta Score -0.328
- UPF1 (UPF1 RNA helicase and ATPase): Beta Score -0.301
- POLE (DNA polymerase epsilon, catalytic subunit): Beta Score -0.282
- SMG1 (SMG1 nonsense mediated mRNA decay associated PI3K related kinase): Beta Score -0.278
- RFC2 (replication factor C subunit 2): Beta Score -0.276
- RNF168 (ring finger protein 168): Beta Score -0.246
- POLDIP3 (DNA polymerase delta interacting protein 3): Beta Score -0.24
- NSD2 (nuclear receptor binding SET domain protein 2): Beta Score -0.233
- ESCO1 (establishment of sister chromatid cohesion N-acetyltransferase 1): Beta Score -0.224
- NSMCE3 (NSE3 component of SMC5/6 complex): Beta Score -0.216
- EME2 (essential meiotic structure-specific endonuclease subunit 2): Beta Score -0.208
- MDC1 (mediator of DNA damage checkpoint 1): Beta Score -0.205
- WDHD1 (WD repeat and HMG-box DNA binding protein 1): Beta Score -0.196
- RSF1 (remodeling and spacing factor 1): Beta Score -0.175
- LIG1 (DNA ligase 1): Beta Score -0.152
- GINS1 (GINS complex subunit 1): Beta Score -0.148
- BABAM2 (BRISC and BRCA1 A complex member 2): Beta Score -0.139
- DMAP1 (DNA methyltransferase 1 associated protein 1): Beta Score -0.136
- ALKBH2 (alkB homolog 2, alpha-ketoglutarate dependent dioxygenase): Beta Score -0.124
- TOP1 (DNA topoisomerase I): Beta Score -0.121
- TERF2 (telomeric repeat binding factor 2): Beta Score -0.112
- TIMELESS (timeless circadian regulator): Beta Score -0.109
- SRCAP (Snf2 related CREBBP activator protein): Beta Score -0.107
- SSRP1 (structure specific recognition protein 1): Beta Score -0.107
- MPLKIP (M-phase specific PLK1 interacting protein): Beta Score -0.105
- SAE1 (SUMO1 activating enzyme subunit 1): Beta Score -0.0679
- MMS19 (MMS19 cytosolic iron-sulfur assembly component): Beta Score -0.0635
- RECQL5 (RecQ like helicase 5): Beta Score -0.0605
- KIN (Kin17 DNA and RNA binding protein): Beta Score -0.0345
- KMT2A (lysine methyltransferase 2A): Beta Score -0.0277
- RTEL1 (regulator of telomere elongation helicase 1): Beta Score -0.0164
- BRCA1 (BRCA1 DNA repair associated): Beta Score -0.00455
- NHEJ1 (non-homologous end joining factor 1): Beta Score 0.0151
- TP63 (tumor protein p63): Beta Score 0.0236
- FBH1 (F-box DNA helicase 1): Beta Score 0.0267
- TERT (telomerase reverse transcriptase): Beta Score 0.0283
- RBBP7 (RB binding protein 7, chromatin remodeling factor): Beta Score 0.0609
- KAT7 (lysine acetyltransferase 7): Beta Score 0.0673
- TP73 (tumor protein p73): Beta Score 0.0932
- POLK (DNA polymerase kappa): Beta Score 0.0978
- MTA1 (metastasis associated 1): Beta Score 0.101
- BCL2 (BCL2 apoptosis regulator): Beta Score 0.101
- ARID1A (AT-rich interaction domain 1A): Beta Score 0.108
- THRAP3 (thyroid hormone receptor associated protein 3): Beta Score 0.115
- TDG (thymine DNA glycosylase): Beta Score 0.118
- UBE2B (ubiquitin conjugating enzyme E2 B): Beta Score 0.12
- RAD9A (RAD9 checkpoint clamp component A): Beta Score 0.148
- AHDC1 (AT-hook DNA binding motif containing 1): Beta Score 0.149
- TREX2 (three prime repair exonuclease 2): Beta Score 0.158
- CAT (catalase): Beta Score 0.159
- MSH4 (mutS homolog 4): Beta Score 0.165
- CLK2 (CDC like kinase 2): Beta Score 0.175
- BBC3 (BCL2 binding component 3): Beta Score 0.176
- DAXX (death domain associated protein): Beta Score 0.184
- DMC1 (DNA meiotic recombinase 1): Beta Score 0.197
- REV1 (REV1 DNA directed polymerase): Beta Score 0.2
- PER1 (period circadian regulator 1): Beta Score 0.202
- MGMT (O-6-methylguanine-DNA methyltransferase): Beta Score 0.203
- POLB (DNA polymerase beta): Beta Score 0.204
- FLT3 (fms related receptor tyrosine kinase 3): Beta Score 0.212
- PMS1 (PMS1 homolog 1, mismatch repair system component): Beta Score 0.22
- TTI2 (TELO2 interacting protein 2): Beta Score 0.226
- HMGA1 (high mobility group AT-hook 1): Beta Score 0.226
- CDC14B (cell division cycle 14B): Beta Score 0.241
- ZMYM4 (zinc finger MYM-type containing 4): Beta Score 0.25
- BRCC3 (BRCA1/BRCA2-containing complex subunit 3): Beta Score 0.253
- ABL1 (ABL proto-oncogene 1, non-receptor tyrosine kinase): Beta Score 0.267
- ZBTB14 (zinc finger and BTB domain containing 14): Beta Score 0.28
- RBM14 (RNA binding motif protein 14): Beta Score 0.288
- UBXN4 (UBX domain protein 4): Beta Score 0.291
- BAP1 (BRCA1 associated deubiquitinase 1): Beta Score 0.292
- RDM1 (RAD52 motif containing 1): Beta Score 0.305
- XAB2 (XPA binding protein 2): Beta Score 0.317
- NABP1 (nucleic acid binding protein 1): Beta Score 0.323
- PIAS4 (protein inhibitor of activated STAT 4): Beta Score 0.335
- MSH3 (mutS homolog 3): Beta Score 0.39
- UBQLN3 (ubiquilin 3): Beta Score 0.425
- GADD45A (growth arrest and DNA damage inducible alpha): Beta Score 0.442
- RAD51AP1 (RAD51 associated protein 1): Beta Score 0.447
- FANCM (FA complementation group M): Beta Score 0.473
- ZSWIM7 (zinc finger SWIM-type containing 7): Beta Score 0.484
- HUWE1 (HECT, UBA and WWE domain containing E3 ubiquitin protein ligase 1): Beta Score 0.486
- SGO2 (shugoshin 2): Beta Score 0.491
- DNMT1 (DNA methyltransferase 1): Beta Score 0.506
- RBMX (RNA binding motif protein X-linked): Beta Score 0.52
- SMARCAL1 (SNF2 related chromatin remodeling annealing helicase 1): Beta Score 0.539
- RAD23B (RAD23 nucleotide excision repair protein B): Beta Score 0.563
- HERC1 (HECT and RLD domain containing E3 ubiquitin protein ligase family member 1): Beta Score 0.613
- DBF4 (DBF4-CDC7 kinase regulatory subunit): Beta Score 0.632
- FANCD2 (FA complementation group D2): Beta Score 0.666
- PALB2 (partner and localizer of BRCA2): Beta Score 0.689
- FANCE (FA complementation group E): Beta Score 0.79
- MTA2 (metastasis associated 1 family member 2): Beta Score 0.894
- TERF1 (telomeric repeat binding factor 1): Beta Score 0.967
- XRCC2 (X-ray repair cross complementing 2): Beta Score 0.978
- XRCC3 (X-ray repair cross complementing 3): Beta Score 1.18
- RAD51D (RAD51 paralog D): Beta Score 1.45
- RAD51C (RAD51 paralog C): Beta Score 1.56
- BRCA2 (BRCA2 DNA repair associated): Beta Score 1.62
- RAD51 (RAD51 recombinase): Beta Score 1.7

Screen: Cell-essential and growth restrictive genes in a BRCA2 mutant in PEO1, Mutation: BRCA2 (ETG675) KO
Hit genes with a negative score are synthetic lethal with BRCA2. Hit genes with a positive score suppress the growth defects seen in a BRCA2 mutant.
Cells: PEO1 (Ovarian Cancer Cell Line)
Setup: Timecourse, 12 Doublings, Mutation: BRCA2 (ETG675) KO
Phenotype: cell proliferation
